Organism: Homo sapiens
Source: Enrichr library RNAseq Automatic GEO Signatures Human
Set type: genes differentially expressed between conditions of a GEO RNA-seq study

Up-regulated or higher (250):
ADH5, ADORA2A, ADSS2, AGAP2, AGFG2, AKTIP, AMPD3, AP3M1, APBB1IP, AQP3, AREL1, ARHGEF2, ARL6IP5, ASF1A, ATAD1, BCOR, BRD8, BUD13, C11orf68, C14orf119, C16orf54, C21orf91, C2CD5, C6orf47, CARD8,
CD200R1, CD40LG, CEP250, CEP89, CISH, CLEC2D, CMTR2, COA3, COPB2, CPOX, CREBL2, CTR9, CYB561D1, DAXX, DBP, DCAF12, DCAF7, DDX23, DENND2D, DENND4C, DGCR2, DHRS1, DHX16, DPYD, DUSP7,
DYRK1B, EFCAB14, EGLN2, ETNK1, EVI2B, FAM78A, FARSA, FCMR, FGFR1OP2, FXR2, GCSAM, GGPS1, GIMAP1, GIMAP1-GIMAP5, GIMAP2, GIMAP4, GIMAP5, GIMAP6, GIMAP7, GIMAP8, GLS, GLYR1, GPATCH11, GPKOW, GPR171,
GRAP2, HMOX2, HNRNPF, HSD17B1, HSPA1A, HSPA1L, ICAM2, IL16, IL24, IL6R, IL7R, INIP, ITGA5, IVNS1ABP, JRKL, KCTD7, KLHL22, LBH, LEO1, LFNG, LPAR6, LRIF1, LRPPRC, MAPK14, MARCHF7,
MAT2B, MED11, MED29, METTL13, MGAT1, MID1IP1, MMS19, MOB3A, MON2, MRFAP1L1, MRPL18, MSANTD4, MTREX, N4BP2L2, NMT1, NPAT, NUP50, NUP62, OBI1, OLFM2, OPA3, ORC2, ORMDL2, PABIR1, PANK4,
PAQR8, PARG, PCBP1, PCMTD1, PDCD6IP, PDCD7, PDE3B, PDHB, PGS1, PHF23, PHRF1, PIK3R4, PLRG1, PMM2, PNP, POLR2B, PPIL2, PPP1R8, PPP4R3B, PRAG1, PREPL, PRKACB, PRKAR1A, PSKH1, PTPRC,
PUM2, PYCR2, PYGO2, RAB10, RAB5B, RABL3, RALA, RBM12B, RBM6, RESF1, RIMOC1, RNF2, RNF34, RP11-75L1.2, RSBN1L, S1PR1, S1PR4, SACM1L, SART3, SDHAF1, SEC22B, SEC23IP, SELPLG, SEMA4C, SERINC3,
SH2D3C, SH3BP5L, SH3KBP1, SIT1, SLC25A40, SLC71A2, SMARCD2, SNX20, SP1, SP4, SRP54, SRSF1, ST6GAL1, STK38, STT3A, SUSD3, SYNRG, TBC1D23, TES, TESPA1, THRAP3, TIA1, TIPE2, TM9SF3, TMBIM1,
TMCO1, TMEM102, TMEM106B, TMEM184C, TMEM187, TMEM204, TMEM229B, TMEM43, TMEM63A, TNFAIP8, TNFRSF1A, TNFSF10, TNIK, TOB2, TP53, TRAC, TRAF3IP3, TRAT1, TRIM27, TRIM4, TRMT1L, TSNAX, UBE2H, UBE4A, UBLCP1,
UTP14C, UTP6, VEZT, VPS35, VPS4B, WDR82, WSB1, XPC, YIPF4, ZC3H13, ZFAND6, ZKSCAN1, ZNF146, ZNF182, ZNF226, ZNF227, ZNF260, ZNF33B, ZNF526, ZNF696, ZNF721, ZNF737, ZNF75D, ZNF780A, ZNF780B

Down-regulated or lower (250):
SPATA2, HIF1A, BNIP1, H3-3B, KLHL15, CYP51A1, CD69, MOAP1, MXD1, IKZF5, TP53INP2, JUN, KLF9, GADD45B, HSP90AA1, G3BP2, SRGN, ZNF451, SGK1, HSPA14, KLF11, TENT5C, DNAJA1, ING3, ATF4,
HAUS3, OSER1, FTH1, PRDM1, CTD-2262B20.1, NSMCE3, ZFP36, STRAP, KPNA2, SLC3A2, NCBP2AS2, SOCS3, GADD45A, IRS2, CREBRF, HNRNPH3, KBTBD8, BCL7B, ELF2, ULBP2, MRM3, MRPL44, GVQW1, IRF2BP2, YRDC,
TMEM45A, KLF6, PPIF, CD83, KTI12, FBXO33, TADA1, STX11, PIGA, ZNF639, LAG3, RPUSD2, LRRC57, SHLD3, YPEL5, TNFAIP3, OTUD1, AKIRIN2, KBTBD4, TMEM183A, RBBP6, RGS2, VTI1A, TRAF4, BTG2,
PDE4D, FKBP11, KLHL11, MAPK1IP1L, TIGD1, YKT6, ZC3H12A, SOCS1, RP11-437B10.1, IDI1, BLOC1S6, ARPC5L, COPS2, EIF4H, NUDT15, RSRC2, DNAJB9, NAF1, RGS1, DUSP10, C3orf38, TIPARP, KARS1, NR4A1, RPF1,
SDE2, HSPA5, WDPCP, ATP6V0C, CRTC3, DDIT3, TOB1, BCL6, SRSF7, CCNL1, PELI1, PLEKHF2, MAFF, POLR1F, MORC4, HDIP1, ZFAND5, ZMYM2, MRFAP1, ODC1, EIF1, CDK16, SLC35A2, SUB1, CFAP54,
NFKBIA, NXT1, WHAMM, CLEC2B, EIF1B, PIM3, EIF5A, RIOK3, PTP4A1, GRM2, TOE1, UGCG, GZF1, NGDN, AMD1, DDIT4, ZNF394, UNC119, ETF1, RAP2C, HAPSTR1, TWF1, TAMALIN, SBDSP1, EPC1,
CTLA4, TRA2B, ITPRIP, HMGB2, SELENOK, PDCL, DDX39A, NFIL3, IRF4, RNF139, PPP1R15B, GABARAPL1, NAMPT, FBXO7, NAP1L5, NFKBIZ, PMAIP1, ZBTB21, SAXO5, FASTKD5, HSP90AB1, KBTBD2, CEBPG, ZXDB, NFKBIE,
KAT7, PNRC1, AHR, LRRC59, ILF2, ZBTB10, MIER1, B3GNT2, NOCT, BTG3, NFKBIB, UBC, DUSP5, ZNF92, CDCA5, CAMLG, IER5, RCE1, MAP3K8, CSRNP1, IFRD1, VAMP3, BCL3, CCDC59, ZXDA,
FEM1C, DNTTIP2, NR4A2, GRPEL1, CCNE1, HERPUD1, EIF1AD, ABCC9, TOMM20, SLC5A6, CTBS, RP11-574K11.31, SLC25A36, MYLIP, DBF4, COQ10B, BHLHE40, TOR1AIP2, KRR1, CFL2, TSN, BAG3, KANSL2, SPTY2D1, UBALD2,
HMGN1, FAM53C, BCAS2, SLC2A3, JOSD1, EXOC8, SIAH2, UBE2D3, TSPYL2, TP53INP1, CLK1, CDKN1A, RBM7, FAM177A1, EIF4G2, KDM2A, ZFAND2A, SBDS, UQCRFS1, EIF5, CDKN2D, PTS, JUND, PER1, ZNF281

Set: Signature Cd4 Visceral Leishmaniasis GSE135965 1
Study: GSE135965
